Organism: Homo sapiens
Source: Enrichr library LINCS L1000 Chem Pert
Set type: genes differentially expressed after treatment with a drug or compound
Resource: https://clue.io/

Up-regulated or higher (11):
- ZXDB (zinc finger X-linked duplicated B)
- ATN1 (atrophin 1)
- ZNF10 (zinc finger protein 10)
- PRR5 (proline rich 5)
- ARL3 (ARF like GTPase 3)
- C5 (complement C5)
- HHLA1 (HHLA1 neighbor of OC90)
- IL16 (interleukin 16)
- ATP6V0C (ATPase H+ transporting V0 subunit c)
- SNHG20 (small nucleolar RNA host gene 20)
- ZXDC (ZXD family zinc finger C)

Down-regulated or lower (12):
CCDC40, CLN8, CDC14B, CEP85, CTNNA1, CHRNB1, DNAL4, GNAT1, DHX29, CMAS, LMO4, APBA1

Gene set: CPC015 MCF7 6H-remacemide hydrochloride-10.0
